# clomifene-4994

Organism: Homo sapiens
Source: Harmonizome dataset CMAP Signatures of Differentially Expressed Genes for Small Molecules
Set type: small molecule perturbation
Association: gene-small molecule associations by differential expression of gene following small molecule perturbation
Measurement: gene expression by microarray

Increased expression (99):
DNAJB9, CILP, NOP16, EIF2S2, SERPINE1, ISG20, DUSP4, C3orf18, EXOC6B, ZNF175, EGR1, OSBPL3, PTPN21, IFIT1, GPC3, IFIH1, PLLP, DCT, IRF1, CPED1, PTPRCAP, IL2RG, CDC14B, PKD1, ARG1,
MAFF, TRIO, LRCH4, PLA2G4C, MT1F, MT1H, HERC5, JUN, PTGIS, KRT6B, WNT16, INPP5J, CAPN9, CARF, PHF8, TNFRSF11B, H2BC11, OASL, TLE4, PIK3CD, DDIT3, SEMA3B, RPS6KA6, CRP, ZNF76,
TRD, HDLBP, MT1X, TRIB3, ETV5, H2BC17, WNT10B, GADD45A, FGF18, ATF3, IL1B, PTPN1, CHAC1, ICAM1, TNFAIP3, KLK13, SRCAP, RIGI, GFI1, GK, MED16, ZBTB22, KLHL24, FGF6, BAIAP3,
CNTNAP2, PRELP, KLF6, IL4R, DUSP1, INHBE, SLC7A11, CARTPT, HMOX1, GRPR, RND1, SPAM1, NIBAN1, CCDC134, NEFM, MT2A, MTRF1L, SCN2B, BAZ2A, GNAS, RELB, DDIT4, ASIC1, PMAIP1

Decreased expression (99):
- CIDEC (cell death inducing DFFA like effector c)
- IPO8 (importin 8)
- DEAF1 (DEAF1 transcription factor)
- ARHGEF26 (Rho guanine nucleotide exchange factor 26)
- CENPT (centromere protein T)
- KYAT1 (kynurenine aminotransferase 1)
- WDR3 (WD repeat domain 3)
- GNA13 (G protein subunit alpha 13)
- CYP2R1 (cytochrome P450 family 2 subfamily R member 1)
- GNB1L (G protein subunit beta 1 like)
- AGBL5 (AGBL carboxypeptidase 5)
- NPM3 (nucleophosmin/nucleoplasmin 3)
- NCS1 (neuronal calcium sensor 1)
- INO80D (INO80 complex subunit D)
- SUV39H2 (SUV39H2 histone lysine methyltransferase)
- SGK1 (serum/glucocorticoid regulated kinase 1)
- ITPRID2 (ITPR interacting domain containing 2)
- SPIDR (scaffold protein involved in DNA repair)
- USP18 (ubiquitin specific peptidase 18)
- FAM169A (family with sequence similarity 169 member A)
- KLHL28 (kelch like family member 28)
- LSM14B (LSM family member 14B)
- POMT2 (protein O-mannosyltransferase 2)
- PAFAH1B2 (platelet activating factor acetylhydrolase 1b catalytic subunit 2)
- LRRC61 (leucine rich repeat containing 61)
- RPL23AP32 (ribosomal protein L23a pseudogene 32)
- PTPN14 (protein tyrosine phosphatase non-receptor type 14)
- SLC68A1 (solute carrier family 68 member 1)
- ANXA2P3 (annexin A2 pseudogene 3)
- R3HCC1L (R3H domain and coiled-coil containing 1 like)
- HP1BP3 (heterochromatin protein 1 binding protein 3)
- NINJ1 (ninjurin 1)
- NME5 (NME/NM23 family member 5)
- STK16 (serine/threonine kinase 16)
- BCCIP (BRCA2 and CDKN1A interacting protein)
- DBNDD1 (dysbindin domain containing 1)
- ASAP1 (ArfGAP with SH3 domain, ankyrin repeat and PH domain 1)
- GPRASP1 (G protein-coupled receptor associated sorting protein 1)
- MAGI1 (membrane associated guanylate kinase, WW and PDZ domain containing 1)
- UBE2NL (ubiquitin conjugating enzyme E2 N like (gene/pseudogene))
- FOXC1 (forkhead box C1)
- IFI27 (interferon alpha inducible protein 27)
- KLC2 (kinesin light chain 2)
- ERCC4 (ERCC excision repair 4, endonuclease catalytic subunit)
- TPST2 (tyrosylprotein sulfotransferase 2)
- CXCL12 (C-X-C motif chemokine ligand 12)
- MAP3K1 (mitogen-activated protein kinase kinase kinase 1)
- CAPN15 (calpain 15)
- NPY1R (neuropeptide Y receptor Y1)
- CDK3 (cyclin dependent kinase 3)
- PYCR3 (pyrroline-5-carboxylate reductase 3)
- SLC22A5 (solute carrier family 22 member 5)
- LIG4 (DNA ligase 4)
- TRIM25 (tripartite motif containing 25)
- NFE2L3 (NFE2 like bZIP transcription factor 3)
- CCDC25 (coiled-coil domain containing 25)
- ATG16L1 (autophagy related 16 like 1)
- INTS9 (integrator complex subunit 9)
- SIRAL2 (SIR2 antiphage like 2)
- CTPS1 (CTP synthase 1)
- SUSD4 (sushi domain containing 4)
- C9orf40 (chromosome 9 open reading frame 40)
- TMEM183A (transmembrane protein 183A)
- CFD (complement factor D)
- GTF2H4 (general transcription factor IIH subunit 4)
- CBL (Cbl proto-oncogene)
- ZW10 (zw10 kinetochore protein)
- MBTPS2 (membrane bound transcription factor peptidase, site 2)
- UTP20 (UTP20 small subunit processome component)
- ADGRA3 (adhesion G protein-coupled receptor A3)
- MPPED2 (metallophosphoesterase domain containing 2)
- FCF1 (FCF1 rRNA-processing protein)
- WDR4 (WDR4 tRNA N7-guanosine methyltransferase non-catalytic subunit)
- CDK5RAP2 (CDK5 regulatory subunit associated protein 2)
- RAB3A (RAB3A, member RAS oncogene family)
- PCDHB3 (protocadherin beta 3)
- GLB1L2 (galactosidase beta 1 like 2)
- CCDC121 (coiled-coil domain containing 121)
- RPH3AL (rabphilin 3A like (without C2 domains))
- FKBPL (FKBP prolyl isomerase like)
- SULT2B1 (sulfotransferase family 2B member 1)
- HYAL2 (hyaluronidase 2)
- FSD1 (fibronectin type III and SPRY domain containing 1)
- PUS3 (pseudouridine synthase 3)
- BAG4 (BAG cochaperone 4)
- SNORA21 (small nucleolar RNA, H/ACA box 21)
- ABHD17B (abhydrolase domain containing 17B, depalmitoylase)
- SLC25A22 (solute carrier family 25 member 22)
- BYSL (bystin like)
- CTC1 (CST telomere replication complex component 1)
- INCENP (inner centromere protein)
- RCL1 (RNA terminal phosphate cyclase like 1)
- CEP97 (centrosomal protein 97)
- ENTPD7 (ectonucleoside triphosphate diphosphohydrolase 7)
- LZTR1 (leucine zipper like post translational regulator 1)
- DDB1 (damage specific DNA binding protein 1)
- ARHGAP11A (Rho GTPase activating protein 11A)
- PARD6A (par-6 family cell polarity regulator alpha)
- LRCH1 (leucine rich repeats and calponin homology domain containing 1)
